Kinase-Based Temperature Sensor Globally GSE143872 1
Homo sapiens, Enrichr library RNAseq Automatic GEO Signatures Human

Study: GSE143872
Set type: genes differentially expressed between conditions of a GEO RNA-seq study

Up-regulated or higher (250):
H2AC13, CH507-338C24.2, ZNF843, SDCBP2P1, FNBP1P1, ADAT3, RSPH4A, FOXE3, NCCRP1, H2AC9P, CTC-412M14.6, EIF4A2P2, RP11-247I13.3, KLHL35, RP11-38J22.2, DENND2D, ZNF555, H1-3, H1-2, CCDC9, FAM184B, FOXD4, PSMA2P3, TAGAP, LRRC70,
EFCAB14P1, BECN2, LRRN4, C1orf162, RP4-613B23.5, ZNF417, NRDE2, TREX2, DTWD1, CCDC137, NOSTRIN, SLC22A20P, CASTOR3P, CLCN6, H2BC4, TTC23L, LL22NC03-80A10.11, H2BC18, METTL6, CCNL1, SOX15, DUSP8P5, TRIM61, SLC4A5, COMMD4,
ZNF850, RPL6P9, GMPPB, PNKP, SIDT1, ZNF833P, CCAR1, SPDEF, SHISA7, SLC25A21, BAAT, PLCD4, ZNF8-ERVK3-1, RP11-203L2.3, RNF222, TRAF3IP3, PEX39, H3C6, PIK3R3, C20orf204, KCNJ13, AF186192.5, GAS2, ELOCP19, KLF9,
LIAT1, LTN1, H2BC26, GPT, PIEZO2, KRT15, KLHL6, THEMIS2, H2BC15, ELAPOR1, LDHAP2, RP11-195C7.3, AC009060.1, RIGI, H2BC6, KRT8P29, RP11-331F4.1, MADCAM1, AL136097.1, RP5-994D16.11, C1S, ZFYVE26, RP4-559A3.7, PHEX, SDCBP2,
PROSER3, LMOD1, H4C15, TSHB, RP11-460N20.7, PRMT1P1, DBIL5P, H2BC12, CTC-412M14.5, H4C5, HSPD1P10, ACTA1, DNHD1, C19orf25, TSPYL3, RAB28P5, AP3S2, H4C10P, CD74, TSSK4, H3C13, ZNF285BP, B3GAT3P1, GARIN2, RP11-497H16.7,
RP5-935K16.2, ZC3H10, H2AX, LSMEM1, CLDN5, SAAL1, IRF5, SHCBP1, RP11-320L11.2, C11orf71, MKI67, TRMU, LYRM2, H2AC16, ZSCAN12, SEPTIN1, ZNF224, ZNF180, BTBD18, SMCR8, H4C14, C3orf86P, TMEM31, AC093838.4, C15orf40,
IL12RB2, PCDH12, PDE6C, RP1-34B20.21, CH507-236L23.2, SPEN, TTF1, NAA25, GLUD1P3, MED9, PTPN6, MST1, RPAP2, HPDL, TSPAN32, H2BC20P, RP11-314N13.10, DUSP8P1, C2, GPN2, H3C2, H2AC6, NPPA, TCTN2, TRMT5,
FABP3, HMGB1P19, H3C15, ZNF791, SFMBT2, STKLD1, LEFTY1, CCT6A3P, WASHC2FP, ZNF778, HSPA12B, EZH2, CICP22, RABEP2, ZNF763, RPL12P35, SAXO2, H1-4, RP11-439A17.5, H2AC19, HARS2, RP11-291L22.9, RRH, RP11-125H8.1, H2BC11,
SPATA33, HAL, TCEA1P4, RPL3L, NUDT6, PDZPH1P, ZNF225, H1-5, UCK1, H3C14, DHRS2, CD160, GLUL, AC109486.1, TSPYL2, KPNA7, SLC5A2, TMPPE, PAK3, EPC1, PYCARD, EIF3LP3, RP4-814D15.2, NRN1L, E2F8,
GMEB1, CTD-2124B8.2, H2BC12L, KCNAB1, CLEC4A, ZNF613, RPS15AP36, H4C8, POU5F1P3, ACTG1P20, H2BC19P, CCDC13, SIGLEC10, GTF2IRD2, AC010287.1, OSGEP, ANKRD2, AC026248.1, NOTCH4, ACAD9, STAR, POU1F1, CTD-2302E22.5, RASA4B, ZNF701

Down-regulated or lower (250):
AASDHPPT, ABL1, ADGRL1, AJUBA, AKAP1, ALKAL1, AMH, AMIGO1, AMMECR1, ANKRD11, ANO5, ANTXR2, ARHGEF2, ARHGEF40, ARID3B, ARVCF, ATMIN, BBC3, BCR, BICRAL, BLOC1S5, BTAF1, C19orf12, CABLES1, CBX7,
CCDC88C, CDC14A, CDC73, CDR2L, CDYL, CFAP20, CHRNA7, CHST15, CHSY3, CLIP1, CMIP, CNNM4, CNOT12, COLEC12, CREBBP, CSK, CTPS1, CXCL12, DACH1, DBN1, DCAF6, DHFRP1, DLX1, DLX2, DNAAF9,
DSCC1, DUXAP9, EBF3, EEIG1, EGFR, EIF4G1, EN2, ENC1, ENDOD1, ENOX1, EPAS1, EPN2, ERF, FAM117A, FAM117B, FAM20C, FAM8A1, FBXL5, FBXL6, FIP1L1, FNIP2, FOXD3, FOXO6, FOXP1, FZD7,
GALNT7, GDF7, GEMIN4, GFPT2, GPRC5B, GPRC5C, GSPT1, HCN4, HDAC5, HMGA1P2, HMGN1, HOXD9, IFNLR1, IL3RA, INSM1, IPO11, IRAK2, ITPKC, JADE2, JCAD, KBTBD11, KCNJ12, KIF13B, KIF3C, KMT5C,
L3MBTL3, LAMC1, LDB1, LGR5, LIMA1, LPCAT4, LPIN2, LRRC8D, LRRIQ1, LZTS2, MAD1L1, MAP7D1, MAPK6, MET, METTL4, MIOS, MON1A, MSH6, MTERF2, MTURN, MTUS1, MYCL, NBPF8, NEK7, NFIX,
NKRF, NUDT19, NUP42, PACS1, PAG1, PALLD, PBX2, PDCD4, PDGFB, PKDCC, PLAA, PLCL2, PLEKHH2, PLXNC1, POMGNT1, POU2F1, PPARGC1B, PPP3CA, PPP6R3, PREP, PRKCD, PRKD3, PWWP2B, RAB11FIP1, RAD18,
RAI1, RB1CC1, RBM10, RBM25, RCC2, REPS1, RERE, REXO2, RHBDF2, RIOK1, RIPOR1, RMI2, RNF125, RNF146, ROR1, RP11-159D12.5, RP11-2C24.9, RP11-562I5.1, RPRD2, RREB1, RTKN, RTN4, SACK1G, SACM1L, SALL2,
SCHIP1, SDC1, SEMA4C, SH3BP4, SH3RF3, SHISA2, SHISA3, SHOC2, SHROOM3, SLC16A8, SLC22A5, SLC25A29, SLC27A3, SLC29A3, SLC35D1, SLC37A3, SLC38A2, SLC41A1, SLC6A6, SMAD3, SMTNL2, SNX18, SNX9, SOX13, SOX21,
SOX8, SPC25, SRSF3, SRSF7, SSBP3, SUCO, SUN1, SYNE3, TAF4B, TAGLN, TBC1D10A, TBC1D12, TBC1D14, TCF3, TDRD7, TET3, TFAP2C, TIPARP, TMEM131L, TMEM265, TMEM87B, TPRA1, TRAK2, TRIM8, TTLL12,
TXLNG, UACA, UBE2G1, UBE3A, URB2, USP10, UTP6, UVRAG, UXS1, VASP, VEGFA, WFS1, WNK1, WSB1, ZBTB40, ZCCHC4, ZDHHC5, ZFP36L2, ZIC3, ZMYM2, ZMYND8, ZNF133, ZNF266, ZNF529, ZNF700
